Organism: Homo sapiens
Source: Enrichr library Proteomics Drug Atlas 2023
Set type: proteins whose abundance changes after treatment with a compound
Resource: https://www.nature.com/articles/s41587-022-01539-0

Up-regulated or higher (143):
NAP1L1, FBXO44, RPL23A, SAXO6, CFAP58, GEMIN2, RPL13A, POLR3K, CCT3, NR3C1, RPS6, ENO1, RPL28, RPL35, ANXA1, COTL1, MT1X, EZR, VAV1, MGST1, DSCAM, PRR3, NR1H2, ZSCAN32, TCHP,
HPS4, PPARD, SERF2, LCP1, PRELID1, VAMP4, OASL, RGL2, NUCLEOLIN, CBLC, CACNA1E, RPL10, TIMM8B, RPS14, NAV2, H1-3, TACSTD2, RPL24, ABHD4, H1-2, NOL12, HSPE1, NEIL1, ACP1, HSPA5,
TTLL4, PGK2, ACSM3, ERCC8, CCDC150, IGFN1, RPS27A, RMI2, TUBB1, PUM1, GAPDH, BSN, OGG1, CCDC158, KMT2B, PTPRB, LBR, FAT4, NFYA, DUSP11, FABP5, HMGB1, ZNF451, H3C1, RPS23,
ERCC1, NIN, MANF, PLIN2, RNF170, GPATCH2L, TMBIM6, ADIRF, MIEF1, HNRNPC, RPL12, MRPL57, SELENOW, MIF4GD, EEF2, RPS25, JPT1, RNF2, SLC43A3, RPL37, C1QBP, SEMA4G, YWHAE, LYRM4, EIF5A2,
SULF2, SPC24, PPA1, SASH1, KLHL23, ZFP62, SLC25A5, ATP5PF, GPR161, PPP1R2B, TPM4, H1-5, RPL15, FGF2, RPLP1, SCLT1, OSBPL1A, MYCBP, CES2, NEB, HNRNPU, PKLR, RNF138, MRPL12, RPL7A,
FYRD1, PBLD, LGALS3, CKB, ZNF799, SP100, HYPK, POLQ, PRDX4, RPS4X, HNRNPA1, PEX7, INPP5K, ANGPTL4, MAGEA2, MFSD6, ATP6V1F, RPL23

Down-regulated or lower (147):
- SBSN (suprabasin)
- UBE2E2 (ubiquitin conjugating enzyme E2 E2)
- IFT70B (intraflagellar transport 70B)
- JMJD8 (jumonji domain containing 8)
- ZNF689 (zinc finger protein 689)
- OGFOD2 (2-oxoglutarate and iron dependent oxygenase domain containing 2)
- LYSMD3 (LysM domain containing 3)
- TMEM192 (transmembrane protein 192)
- DNAJC24 (DnaJ heat shock protein family (Hsp40) member C24)
- ORC3 (origin recognition complex subunit 3)
- DPY19L2 (dpy-19 like 2)
- LETMD1 (LETM1 domain containing 1)
- POP5 (POP5 ribonuclease P/MRP subunit)
- PARP8 (poly(ADP-ribose) polymerase family member 8)
- UBE2J1 (ubiquitin conjugating enzyme E2 J1)
- BTBD3 (BTB domain containing 3)
- ARG2 (arginase 2)
- LGALSL (galectin like)
- ZNF35 (zinc finger protein 35)
- TENT4A (terminal nucleotidyltransferase 4A)
- B4GALT7 (beta-1,4-galactosyltransferase 7)
- ULBP1 (UL16 binding protein 1)
- CLIC4 (CLIC family member 4)
- RITA1 (RBPJ interacting and tubulin associated 1)
- LRP10 (LDL receptor related protein 10)
- LMBR1 (limb development membrane protein 1)
- PABPN1 (poly(A) binding protein nuclear 1)
- CNTNAP1 (contactin associated protein 1)
- CYTH1 (cytohesin 1)
- EMP3 (epithelial membrane protein 3 (MAM blood group))
- TMPPE (transmembrane protein with metallophosphoesterase domain)
- TMEM64 (transmembrane protein 64)
- SLC12A8 (solute carrier family 12 member 8)
- SERPING1 (serpin family G member 1)
- PCNX1 (pecanex 1)
- SERPINI1 (serpin family I member 1)
- COL7A1 (collagen type VII alpha 1 chain)
- ABCF1 (ATP binding cassette subfamily F member 1)
- MYH7B (myosin heavy chain 7B)
- IMMT (inner membrane mitochondrial protein)
- OSGIN1 (oxidative stress induced growth inhibitor 1)
- IRF6 (interferon regulatory factor 6)
- CLTCL1 (clathrin heavy chain like 1)
- TMEM97 (transmembrane protein 97)
- POF1B (POF1B actin binding protein)
- SLC30A5 (solute carrier family 30 member 5)
- BACH1 (BTB domain and CNC homolog 1)
- ZNF580 (zinc finger protein 580)
- CLIC6 (CLIC family member 6)
- DUOX1 (dual oxidase 1)
- ZNF616 (zinc finger protein 616)
- BBS4 (Bardet-Biedl syndrome 4)
- RAPGEF2 (Rap guanine nucleotide exchange factor 2)
- PACSIN1 (protein kinase C and casein kinase substrate in neurons 1)
- SCD (stearoyl-CoA desaturase)
- KCTD6 (potassium channel tetramerization domain containing 6)
- HSPA8 (heat shock protein family A (Hsp70) member 8)
- SLC25A17 (solute carrier family 25 member 17)
- BAIAP2 (BAR/IMD domain containing adaptor protein 2)
- HEXD (hexosaminidase D)
- ATP8B2 (ATPase phospholipid transporting 8B2)
- DERPC (DERPC proline and glycine rich nuclear protein)
- UHMK1 (U2AF homology motif kinase 1)
- PIWIL2 (piwi like RNA-mediated gene silencing 2)
- CLCC1 (chloride channel CLIC like 1)
- NUDT8 (nudix hydrolase 8)
- SGMS2 (sphingomyelin synthase 2)
- HYKK (hydroxylysine kinase)
- TMEM185B (transmembrane protein 185B)
- SLC38A1 (solute carrier family 38 member 1)
- BICRAL (BICRA like chromatin remodeling complex associated protein)
- SERINC3 (serine incorporator 3)
- TCOF1 (treacle ribosome biogenesis factor 1)
- ZNF814 (zinc finger protein 814)
- FAN1 (FANCD2 and FANCI associated nuclease 1)
- MYBPC1 (myosin binding protein C1)
- MTUS2 (microtubule associated scaffold protein 2)
- TSPAN9 (tetraspanin 9)
- CACNA2D2 (calcium voltage-gated channel auxiliary subunit alpha2delta 2)
- DXO (decapping exoribonuclease)
- ZNF57 (zinc finger protein 57)
- CCAR2 (cell cycle and apoptosis regulator 2)
- ASB13 (ankyrin repeat and SOCS box containing 13)
- PLAAT3 (phospholipase A and acyltransferase 3)
- GALNT13 (polypeptide N-acetylgalactosaminyltransferase 13)
- MNT (MAX network transcriptional repressor)
- TYK2 (tyrosine kinase 2)
- ABCA12 (ATP binding cassette subfamily A member 12)
- CDK8 (cyclin dependent kinase 8)
- AZGP1 (alpha-2-glycoprotein 1, zinc-binding)
- ZKSCAN2 (zinc finger with KRAB and SCAN domains 2)
- SLC35F2 (solute carrier family 35 member F2)
- ETV6 (ETS variant transcription factor 6)
- SLC20A2 (solute carrier family 20 member 2)
- IGSF8 (immunoglobulin superfamily member 8)
- SUPT3H (SPT3 homolog, SAGA and STAGA complex component)
- ZBTB44 (zinc finger and BTB domain containing 44)
- ARSK (arylsulfatase family member K)
- NFKBIE (NFKB inhibitor epsilon)
- BMPR1B (bone morphogenetic protein receptor type 1B)
- OTC (ornithine transcarbamylase)
- SEZ6L2 (seizure related 6 homolog like 2)
- SLC19A2 (solute carrier family 19 member 2)
- ERBB3 (erb-b2 receptor tyrosine kinase 3)
- PLAUR (plasminogen activator, urokinase receptor)
- SLC26A6 (solute carrier family 26 member 6)
- PIGG (phosphatidylinositol glycan anchor biosynthesis class G (EMM blood group))
- LAMTOR4 (late endosomal/lysosomal adaptor, MAPK and MTOR activator 4)
- TNFSF9 (TNF superfamily member 9)
- SLCO4A1 (solute carrier organic anion transporter family member 4A1)
- SLC7A2 (solute carrier family 7 member 2)
- CD81 (CD81 molecule)
- NET1 (neuroepithelial cell transforming 1)
- C2CD4C (C2 calcium dependent domain containing 4C)
- MYO18B (myosin XVIIIB)
- CLASP2 (cytoplasmic linker associated protein 2)
- PSMD4 (proteasome 26S subunit ubiquitin receptor, non-ATPase 4)
- ADGRV1 (adhesion G protein-coupled receptor V1)
- SLC1A1 (solute carrier family 1 member 1)
- SPRTN (SprT-like N-terminal domain)
- KDELR2 (KDEL endoplasmic reticulum protein retention receptor 2)
- SP140 (SP140 nuclear body protein)
- MGST3 (microsomal glutathione S-transferase 3)
- ERICH5 (glutamate rich 5)
- TAF1L (TATA-box binding protein associated factor 1 like)
- SSH2 (slingshot protein phosphatase 2)
- CCDC66 (coiled-coil domain containing 66)
- PIP (prolactin induced protein)
- TMEM184A (transmembrane protein 184A)
- TMEM120B (transmembrane protein 120B)
- NR4A1 (nuclear receptor subfamily 4 group A member 1)
- SLC25A16 (solute carrier family 25 member 16)
- DLG1 (discs large MAGUK scaffold protein 1)
- ALK (ALK receptor tyrosine kinase)
- ABHD17C (abhydrolase domain containing 17C, depalmitoylase)
- ENOX1 (ecto-NOX disulfide-thiol exchanger 1)
- ECM1 (extracellular matrix protein 1)
- ACTR6 (actin related protein 6)
- CST6 (cystatin E/M)
- CLIC3 (CLIC family member 3)
- FUNDC1 (FUN14 domain containing 1)
- SLC6A8 (solute carrier family 6 member 8)
- ZNF250 (zinc finger protein 250)
- JAG1 (jagged canonical Notch ligand 1)
- FXR1 (FMR1 autosomal homolog 1)
- TRAPPC6A (trafficking protein particle complex subunit 6A)
- KCTD17 (potassium channel tetramerization domain containing 17)

Gene list: Zafirlukast
